Piribedil
Homo sapiens, Enrichr library LINCS L1000 Chem Pert Consensus Sigs

Set type: genes differentially expressed after treatment with a drug or compound
Resource: https://maayanlab.cloud/sigcom-lincs/#/Download

Up-regulated or higher (246):
AK4, AKR1B10, ALB, AOPEP, ARHGDIB, ARHGEF10, ASPN, ASXL2, ATG3, ATP1A2, ATP5MC1, ATP6V1D, BAG3, BARD1, BCL11B, BIRC3, C7, CA12, CA2, CA3, CALM3, CAMK2N1, CAPN3, CARMIL1, CASP1,
CBR3, CCNB1, CD200, CD69, CD9, CD96, CDC20, CDC25A, CDH3, CEACAM1, CEACAM7, CHEK2, CHMP4A, CHORDC1, CKS2, CLEC11A, COL1A2, COL5A2, CORO1C, CSE1L, CST6, CXCL12, CXCL14, CXCL8, CYCS,
CYTL1, DENND1B, DES, DLD, DLGAP5, DMAC2L, DNAJA1, DNAJA3, DSC1, DSG1, DTL, DUSP3, EAF2, EEF1A2, EGLN3, EIF2S2, EIF5, ENO2, ERAP2, ESR1, ETV4, EXO1, EXOSC8, FABP1, FABP4,
FABP5, FBXO11, FCER1A, FERMT1, FGB, FGFBP1, FLG, FRMD4B, FSTL1, GABPB1, GAL, GALNT6, GINS1, GJA1, GLDC, GPATCH8, GPX2, GSPT2, HAL, HBB, HBD, HEATR1, HELLS, HEPH, HNRNPA1,
HOPX, HSPA8, HSPB8, HSPH1, IDE, IFI27, IFI44, IFI44L, IFITM1, IFRD1, IL32, INPP4B, IPO13, IPO7, ITM2C, IVL, KBTBD11, KCNJ15, KIF2A, KIF5C, KLK6, KRT1, KRT2, L1TD1, LAMA4,
LAMB1, LAMP5, LAP3, LDB2, LIG1, LPAR1, LRP4, LSM5, LY6D, MAB21L2, MAL, MFAP4, MKI67, MKKS, MLH1, MMD, MRPS16, MUC5B, MYH10, MYRF, NAT1, NELL2, NFE2L3, NOLC1, NOP56,
NQO1, NUP37, NVL, OAS3, OPHN1, PCLAF, PCNA, PDLIM3, PDZK1IP1, PF4, PFKFB3, PI3, PLCB4, PLEKHA1, PLGRKT, PLIN2, PLK1, PLN, PLP1, PNMA2, POLE2, POLR3G, PPBP, PRIM1, PRKCB,
PRKCQ, PRKD3, PRPF4, PSAT1, PSMA2, PSMB8, PSMB9, PSMD7, PTCH1, PTGER4, PTPRZ1, RAB38, RAC2, RAD23B, RAN, RCBTB2, RELN, RGS20, RRM1, SCD5, SCEL, SEL1L, SERPINE2, SET, SGCB,
SLC12A2, SLC25A46, SLC2A3, SLC39A8, SLIRP, SMAD3, SMC1A, SMC2, SNAP25, SNCA, SNRPB, SNRPB2, SPARC, SPRR1B, SRGN, SRPK1, SRSF7, STEAP1, STMN2, STOM, SUPV3L1, SYT1, TCN1, TDP1, TF,
TGFBR2, THBS1, THBS2, TIGAR, TMSB15A, TNFSF14, TRIM22, TUBA4A, TXN, TXNDC9, TYMS, TYRP1, U2AF1, UBE2C, UCHL1, UNG, VBP1, VPS28, XPO7, ZNF185, ZNF32

Down-regulated or lower (244):
TSPYL5, NUPR1, FTH1, TPSB2, CDKN2C, TRAPPC3, LTF, PCP4, LAMB3, SLC25A14, WASF1, SFTPB, LGALS3, PBXIP1, GLS, SLC25A1, PANK3, TBC1D9, IARS2, CHST2, SLC1A3, EPHX1, KCTD5, PHYH, MAGEA6,
ELK3, TACSTD2, GCHFR, IL1R1, CD99, MRPL12, SUN1, TENT5A, TMEM176B, RNASE1, S100A2, DDAH1, GPNMB, PXDC1, MT1M, PDXDC1, E2F2, CDK2AP1, CTSZ, CCL18, PNKP, IDH1, TNIP1, LSS, PIPOX,
SQLE, TAGLN2, PINK1, CLDN4, FIS1, GPER1, RAD21, DGCR2, MXRA7, TNFRSF21, TLR2, GPRC5B, TMEM231, PITPNC1, REG1A, PRKAG2, DEPP1, EFNB2, HNMT, AKR7A3, TMEM176A, ANKRD36, CLDN3, FOXJ1, MAP7,
GSTA1, CAST, IKZF1, MCTP1, EPCAM, MAMLD1, SIPA1, KDSR, KRT19, CD81, REPIN1, EFHD1, UST, DNAAF1, DHTKD1, SLC12A7, ARAP1, PDZRN3, MTCH1, PLXNB2, HDLBP, HES1, TIMP4, WASL, MAGEA12,
NAXD, SPINT2, INHBA, KRT7, HGS, CDKN2A, HOXA5, GGA1, FAM114A1, TBCD, UCP2, SERHL2, NRCAM, DRC9, CYP11A1, COMT, MS4A4A, IL11, TAX1BP3, FUCA1, ASCL1, PLXND1, EXOSC4, NPC1, KLHDC10,
G0S2, ZCCHC14, NFIC, CD55, ATP2A3, OGFOD3, SRPX, BCAM, GUCY1A1, ELF4, CD302, KRT8, GNAS, PTN, WLS, S100A6, TPPP3, SH3BP4, C2, DHRS1, BAG6, ASL, PRKAR1A, RPS4Y1, APLP2,
MICAL2, GADD45A, TPSAB1, DCK, POR, HMOX1, DSP, CLDN7, DHCR24, G6PD, GATA6, CLEC3B, MSMO1, SORBS2, GALNT11, AKR7A2, RPS5, AAMDC, RHOBTB3, GLUL, LIMS1, TNXB, MS4A6A, GABRP, SIDT2,
FYN, MAP3K5, CPM, CD14, ABHD6, CLU, FGF14, SLC37A4, CD59, AZGP1, INSR, CCDC92, CAPNS1, ETS2, C1QA, INHBB, GPX3, ADIPOR1, CD163, C1QB, SC5D, GNA11, TSPAN13, DHCR7, FOLR1,
CD84, SFN, CREB3L2, S100A11, OXTR, PDGFC, S100A14, CXCL13, SMPDL3A, IGFBP5, PBX3, CHI3L1, OSR2, RAMP1, ALOX5, UBL3, MAGEA3, MTCL1, PLD3, TMEM158, XYLT1, MGAT4B, CYBRD1, VTCN1, SFTPA2,
FABP7, CYP1B1, CCDC86, PERP, CDIPT, VSIG4, STK26, IFT122, CYFIP1, EIF2AK1, STC1, CYB5R3, PLAGL1, RP2, MAOA, PXN, CTSA, SKAP2, NPC2
